psoriasis DOID-8893 mouse GSE27628 sample 824
Mus musculus, Enrichr library Disease Perturbations from GEO

Study: GSE27628
Set type: genes differentially expressed in disease samples or models against controls
Resource: http://www.ncbi.nlm.nih.gov/geo/

Up-regulated or higher (293):
1200015M12Rik, 2300002M23Rik, 2310076G05Rik, 3930401B19Rik, 4930519L02Rik, 5930403N24Rik, 6720468P15Rik, A130040M12Rik, A730054J21Rik, AA763521, Ada, Adgrf1, AF251705, Ahsp, AI043046, AI464196, Aif1, Akr1d1, Aldh1a3, Aldh1l2, Aldh3b3, Alox8, Ankrd1, Ankrd9, Ano4,
Aox4, Aplnr, Aqp3, Aqp5, Areg, Arg1, Arhgdig, Atp13a4, AU018091, AW987390, BB114814, BC100530, Bcl2l15, Bcl3, Bdkrb2, Bfsp1, Btbd19, C3ar1, C630043F03Rik, Ca2, Camk2n2, Catsperz, Ccdc88b, Ccl3, Ccl4,
Cd24a, Cdhr1, Cemip, Ces2c, Ces2g, Cgref1, Chi3l1, Clec4d, Creb3l3, Cthrc1, Ctsc, Cxcl2, Cxcr2, Cyp7b1, Cyp8b1, Dct, Defb3, Defb4, Degs2, Dhx34, Dnmt3l, Duox1, Duoxa1, E130002L11Rik, E430024C06RIK,
Ebi3, Elf3, Emcn, Enah, Endou, Epgn, Esam, Fabp7, Fads6, Fam3d, Fam43a, Fcmr, Fetub, Flg, Fhl2, Fmnl2, Fos, Fpr1, Fpr2, Fxyd4, Galnt6, Gjb1, Gjb2, Gjb6, Glrx,
Gm11545, Gm13999, Gm19345, Gm19531, GM19865, GM3601, Gml2, Gne, Gpihbp1, Gpr15lg, Gpr31b, Gpr35, Gpr84, Gpx2, Grap, Grip1, Gsdmc, Gsta4, Gsto1, Has3, Hbegf, Hk2, Hsd17b2, Ifitm1, Igf2bp2,
Igfbp2, Igsf3, Il17b, Il1b, Il36a, Il36b, Irx4, Itgb8, Kcnh1, Kcnj12, Kcnk1, Kcnq4, Rbp2, Kif26b, Klk10, Klk12, Klk4, Klk6, Klk9, Krt16, Krt25, Krt27, Krt6a, Krt6b, Krt71,
Krt73, Krt82, Krt84, Lce3a, Lce3b, Lce3c, Lce3f, Lcn2, Lgi2, LOC100038947, LOC100047123, LOC73899, Lpo, Lrat, Lrrc4, Map3k6, Map6, Lpcat4, Mlana, Mmp12, Mmp13, Mmp8, Mos, Myh3, Myl7,
Nmu, Nppb, Nt5dc2, Nudt11, Nudt4, Otop2, P2ry6, Padi1, Paqr9, Pcdhb3, Pdcd1, Penk, Pfkfb4, Pglyrp1, Phlda1, Phlda2, Pi15, Pinlyp, Pitx1, Piwil2, Pla2g2d, Pla2g4d, Pla2g4e, Pmaip1, Prr9,
Prss12, Prss22, Prss27, Psors1c2, Pspn, Rab31, Rap1gap, Rbp1, Rnase2b, Rnd1, Rptn, S100a8, S100a9, Saa1, Saa3, Scnn1b, Scnn1g, Tdh, Sema4d, Serinc2, Serpina9, Serpinb11, Serpinb12, Serpinb1a, Serpinb3a,
Serpinb6c, Spp1, Sgpp2, Sh2d5, Shf, Siglece, Sirpb1a, Slc10a6, Slc1a7, Slc23a4, Slc34a2, Slc37a2, Slc5a1, Slc5a8, Slc7a11, Slco1a5, Slpi, Smad6, Smpdl3b, Sorcs2, Sox18, Spata6l, Spink12, Sprr1b, Sprr2a1,
Sprr2a2, Sprr2d, Sprr2f, Sprr2h, Sprr2i, Sprr2j-ps, Sprr2k, Sprr3, Stab1, Stac2, Steap1, Stfa2l1, Stfa3, Tceal7, Tcf23, Tchh, Tchhl1, Tent5b, Tgm3, Thbd, Tie1, Tinagl1, Tmem117, Tmem119, Tmem45b,
Tmigd1, Tmprss11a, Tmprss11e, Tmprss11g, Tslp, Ttll7, Ttpa, Tubb3, Tubb6, Tyrp1, U90926, Uaca, Uox, Upp1, Uroc1, Vsig8, Wfdc12, Zfp593os

Down-regulated or lower (307):
1110059G02Rik, 1700091H14Rik, 2010109K09Rik, 2410124H12Rik, 2610202C22Rik, 2610206C17Rik, 2810043O03Rik, 2900006B11Rik, 3110045A19Rik, 3830403N18Rik, 4432414F05Rik, 4930432N10Rik, 4930550C14Rik, 5330406M23Rik, 5430427M07Rik, 5830436I19RIK, 5930427L02Rik, 6330417A16Rik, 9130022E09, 9530019H20Rik, 9630013D21Rik, A030001D16Rik, A630057N01Rik, A930024E05Rik, Abca5,
Abhd3, Abi3bp, Ablim3, Acaa1b, Ache, Ackr4, Acsm1, Adcy6, Adh1, Adh6a, Aff3, Akap17b, Alad, Aldh1a7, Aldh3a1, Alox12e, Alox5, Amy1, Angptl7, Arhgap10, Arhgap44, Arhgef26, Arl4c, Armcx1, Arsa,
Arsi, Asap3, Asb17, Atp2b4, AW046457, Bbox1, BC064078, Bcl2l14, Bco1, Bmp4, Btc, C230085N15Rik, Ca6, Camkk1, Capsl, Cbs, Ccdc3, Ccl27al, Ccn5, Ccnd2, Cd207, Cd3d, Cd3g, Cd55, Cd59a,
Cd7, Cd96, Cdh4, Cdr2, Ces1d, Ces4a, Cfap300, Cfap57, Cfc1, Cgn, Col23a1, Col4a6, Col8a2, Coxfa4l2, Cpxm2, Cracr2b, Crlf1, Cryaa, Crygn, Ctla2b, Cyp1a1, Cyp26b1, Cyp2g1, Cyp2j9, Cyp2w1,
Cyp4b1, Cyp4v3, D2Ertd210e, D3Ertd108e, D7Ertd443e, Dab1, Daglb, Dapl1, Dbp, Defb35, Dusp18, E230006M18Rik, E330022O07, Echdc3, Egfl6, Ell3, Hlf, Nbl1, Ephx1, Erln, F2r, Fam117a, Fam221a, Far2, Fbp2,
Fcgbp, Fgf18, Fmo2, Gabrp, Gal3st1, Gan, Gbp6, Gcsam, Gdnf, Gdpd2, Gem, Gldc, Gm19929, Gm20204, Gna14, Gnat1, Gng13, Gpha2, Gpr37, Gprin2, Gramd1b, Grk5, Gstt3, Guca2a, H2-M3,
H2-Q6, H2-Q7, H2-Q8, H2bc21, Hamp2, Heph, Hs3st6, Hsd3b6, Hsd3b7, Hsdl1, Hspa2, Ifi211, Ifit3, Ifitm6, Igfbp6, Ighg1, Iglc2, Ikzf2, Il15, Il1f10, Il1r2, Il20ra, Il22ra2, Il31ra, Il34,
Inmt, Ins1, Irf4, Irf7, Irgm2, Kazald1, Kcng4, Kcnj16, Kcnu1, Kctd12, Klhl29, Krt15, Krt2, Krt24, Krt32, Krt33a, Krt77, Krtap16-1, Krtap19-5, Krtap2-4, Krtap3-3, Krtap4-1, Krtap4-6, Krtap6-7, Krtap9-20,
Lama1, Lgr6, LOC102640985, Ltbp2, Mad2l2, Man1c1, Marveld2, Mcf2l, Mcu, Mesp2, Micu1, Mnmip1, N28178, Nectin3, Nfe2, Nkg7, Npr3, Ear2, Ntf3, Nyap1, P2rx2, Pak3, Paqr7, Peli2, Pik3ip1,
Pkib, Plaat3, Pls1, Plscr4, Pnpla5, Ppara, Ppfia4, Ppil6, Prodh, Prrg3, Prss23, Ptger4, Ptpn21, Pyy, Rab11fip4, Rab3b, Ramp3, Rasl10a, Rnase6, Rspo3, Scd3, Scgb1a1, Scin, Scml2, Sebox,
Sec14l4, Sectm1a, Sectm1b, Sema3d, Serpina3g, Serpinb9b, Shisa7, Slc13a4, Slc23a3, Slc24a3, Slc27a2, Slc2a12, Slc36a2, Slc43a1, Slc6a4, Slc7a6, Slc9a7, Smco3, Sncg, Sod3, Stk10, Sucnr1, Sult5a1, Syde2, Tesc,
Thbs2, Thbs3, Tlcd4, Tmem177, Tmem229a, Tmem35a, Tmie, Tnfrsf11b, Tnfrsf13c, Tnxb, Tppp, Trank1, Trat1, Trgv3, Tril, Trim2, Trim66, Tspan8, Tspyl3, Tspyl4, Txndc16, Ubd, Unc5b, Upk3b, Wee1,
Wfdc21, Wfdc3, Wnt3, Ypel4, Zfp395, Zfp704, Zfp862-ps
